Organism: Homo sapiens
Source: Enrichr library LINCS L1000 Chem Pert
Set type: genes differentially expressed after treatment with a drug or compound
Resource: https://clue.io/

Up-regulated or higher (98):
ELOVL6, UBR7, TCP11L1, PPP1CA, GNG5, ZNHIT2, ETF1, NR0B2, NR0B1, FBXO9, INO80B, NPHP4, PCNA, IGHMBP2, BTF3P11, RPAIN, NASP, OR10J1, SPINK2, PRAF2, CAST, FSD1, RBKS, HUNK, CLEC1B,
RREB1, GRK6, KLHL27, ITGB1BP1, PHKA1, DNMT1, INPP5B, BCL6, HTR5A, GABRR2, SFRP1, SLC27A3, ZNF783, ALDOA, NFKBIB, PCBD1, RPA1, NPEPL1, PCLAF, NPDC1, AGER, NRXN2, CPD, SRC, APMAP,
TGM1, PRX, ASPN, CDH3, PPP3R1, PTMA, TJAP1, HNRNPH2, AOX1, YME1L1, KDM6A, ALDH9A1, NQO2, USP15, TBC1D1, CTNNAL1, CXCR5, CYP2W1, ETS1, CYP2E1, PRPF18, WSB1, HUS1, ACTL7A, ZNRF4,
XRCC4, SERPINB13, ALG12, SYNRG, ATP1B1, ZRSR2, IFNAR1, DYNLT3, ZNF821, HSPA1L, CASP6, PSORS1C2, CCNB2, KATNA1, IMPG1, IGHM, RETSAT, EPHX2, IDUA, WASHC3, TAF4, OSBPL7, KCNQ1

Down-regulated or lower (58):
ATXN7L1, CSPG4, ECM1, MTMR7, ECEL1, PVRIG, DSG2, NOP14-AS1, BBS4, REX1BD, BABAM2, ACSBG1, PPP1R17, AGAP2, AHNAK, CCDC33, HCG4B, HTRA1, ABCA5, DOK4, GULP1, DHRS12, CSNK2A1, RFNG, EIF5A2,
RNPS1, TSPOAP1, E2F4, AKR1C1, CCNF, AQP1, GCAT, PRKACA, ARHGAP25, CPS1-IT1, DHRS2, CLDN7, EHD1, CDK10, EEF1D, ATPAF2, CEP57, ALDH18A1, C6orf62, CALCB, ASAP3, BBX, ST3GAL5, B4GALT7, EIF2S2,
CPS1, IGFBP1, ADCY2, SSBP2, ILK, PRB1, DSCR4, DEPDC5

Gene set: CPC002 HA1E 24H-eo 1428-10.0
